Gene list: BRD-M86331534_BJM-ctd2-9_PC3_6.0_h_10.0_um
Species: Homo sapiens
Database: Harmonizome dataset LINCS L1000 CMAP Signatures of Differentially Expressed Genes for Small Molecules
Set type: small molecule perturbation
Association: gene-small molecule associations by differential expression of gene following small molecule perturbation
Measurement: gene expression by L1000 assay

Increased expression (104):
1060P11.3, ANKRD10, AREG, ARHGEF2, ARID5B, ARL4C, ARMCX3, ASNS, ATF3, ATF4, BAMBI, BEX4, BMP7, BTG2, BTG3, CCL20, CCNG2, CD55, CDKN1A, CEBPG, CFB, CHAC1, COL3A1, CPE, CSGALNACT2,
CTH, CXCL1, CXCL2, CXCL3, CXCL8, DDIT3, DDIT4, DNAJB9, DSG3, ENTPD1, GARS1, GEM, GPM6B, GTPBP2, H1-0, HBB, HBP1, HERPUD1, HOPX, HSPA13, HSPA1A, HSPA6, IGFBP2, IGL, IL32,
IL6, JOSD1, JUND, KLK10, KRT6B, LARP6, LGR5, LMO4, MAFF, MAP1LC3B, MICAL2, MT1E, MT1M, MTMR11, MXI1, NAMPT, NFIL3, NFKBIA, NUPR1, OPN3, PCK2, PDE4B, PDGFRA, PELI1, PMAIP1,
PROM1, PTGS2, PTPRE, PTX3, RAP1GAP2, RELB, RHOB, RNASE1, SARS1, SAT1, SERPINA1, SERPINB2, SGK1, SLC19A2, SLC38A2, SLC7A11, SLC7A8, SOD2, SOX4, STC2, TICAM1, TNFSF4, TRIB3, VEGFA, VPS28,
VTCN1, XBP1, XIST, ZFP36L2

Decreased expression (64):
- ACACB (acetyl-CoA carboxylase beta)
- AKR1C1 (aldo-keto reductase family 1 member C1)
- AKR1C2 (aldo-keto reductase family 1 member C2)
- AKR1C3 (aldo-keto reductase family 1 member C3)
- ALCAM (activated leukocyte cell adhesion molecule)
- AQP3 (aquaporin 3 (Gill blood group))
- ASPH (aspartate beta-hydroxylase)
- ASPM (assembly factor for spindle microtubules)
- AURKA (aurora kinase A)
- B3GNT1
- BASP1 (brain abundant membrane attached signal protein 1)
- CCND1 (cyclin D1)
- CCNF (cyclin F)
- CDH2 (cadherin 2)
- CDKN3 (cyclin dependent kinase inhibitor 3)
- CENPF (centromere protein F)
- CPD (carboxypeptidase D)
- CRIP1 (cysteine rich protein 1)
- CTSG (cathepsin G)
- DKK3 (dickkopf Wnt signaling pathway inhibitor 3)
- DLG5 (discs large MAGUK scaffold protein 5)
- DLGAP5 (DLG associated protein 5)
- FLRT2 (fibronectin leucine rich transmembrane protein 2)
- FOCAD (focadhesin)
- GMDS (GDP-mannose 4,6-dehydratase)
- HMGA2 (high mobility group AT-hook 2)
- HOXA10 (homeobox A10)
- KIF14 (kinesin family member 14)
- KIF20A (kinesin family member 20A)
- KPNA2 (karyopherin subunit alpha 2)
- LAMA4 (laminin subunit alpha 4)
- LPCAT1 (lysophosphatidylcholine acyltransferase 1)
- LTBP1 (latent transforming growth factor beta binding protein 1)
- MAP7 (microtubule associated protein 7)
- MATN2 (matrilin 2)
- MEIS1 (Meis homeobox 1)
- MKI67 (marker of proliferation Ki-67)
- NETO2 (neuropilin and tolloid like 2)
- NR2F2 (nuclear receptor subfamily 2 group F member 2)
- NRN1 (neuritin 1)
- NRP1 (neuropilin 1)
- NUCKS1 (nuclear casein kinase and cyclin dependent kinase substrate 1)
- NUSAP1 (nucleolar and spindle associated protein 1)
- PCOLCE2 (procollagen C-endopeptidase enhancer 2)
- PIK3C2B (phosphatidylinositol-4-phosphate 3-kinase catalytic subunit type 2 beta)
- PLK1 (polo like kinase 1)
- PPARG (peroxisome proliferator activated receptor gamma)
- PPP2R1B (protein phosphatase 2 scaffold subunit Abeta)
- PRR4 (proline rich 4)
- RPS11 (ribosomal protein S11)
- RRM2 (ribonucleotide reductase regulatory subunit M2)
- SCD (stearoyl-CoA desaturase)
- SEPTIN8 (septin 8)
- SLC16A7 (solute carrier family 16 member 7)
- SMC4 (structural maintenance of chromosomes 4)
- SPTBN1 (spectrin beta, non-erythrocytic 1)
- TCN1 (transcobalamin 1)
- TGM2 (transglutaminase 2)
- TIPARP (TCDD inducible poly(ADP-ribose) polymerase)
- TLE1 (TLE family member 1, transcriptional corepressor)
- TNS3 (tensin 3)
- TOP2A (DNA topoisomerase II alpha)
- TPX2 (TPX2 microtubule nucleation factor)
- ZMIZ1 (zinc finger MIZ-type containing 1)
